Set: CPC008 A549 6H-ncgc00180994-01-10.0
Species: Homo sapiens
Database: Enrichr library LINCS L1000 Chem Pert
Set type: genes differentially expressed after treatment with a drug or compound
Resource: https://clue.io/

Up-regulated or higher (103):
- ABCA6 (ATP binding cassette subfamily A member 6)
- ABI2 (abl interactor 2)
- ADH5 (alcohol dehydrogenase 5 (class III), chi polypeptide)
- AFF1 (ALF transcription elongation factor 1)
- AK2 (adenylate kinase 2)
- ALG12 (ALG12 alpha-1,6-mannosyltransferase)
- ALMS1 (ALMS1 centrosome and basal body associated protein)
- APEX1 (apurinic/apyrimidinic endodeoxyribonuclease 1)
- ARID1A (AT-rich interaction domain 1A)
- ARIH1 (ariadne RBR E3 ubiquitin protein ligase 1)
- ATF5 (activating transcription factor 5)
- ATP2C1 (ATPase secretory pathway Ca2+ transporting 1)
- ATXN10 (ataxin 10)
- ATXN2L (ataxin 2 like)
- BCKDK (branched chain keto acid dehydrogenase kinase)
- BCL10 (BCL10 immune signaling adaptor)
- C1orf35 (chromosome 1 open reading frame 35)
- C5 (complement C5)
- CAPN10 (calpain 10)
- CCDC6 (coiled-coil domain containing 6)
- CD80 (CD80 molecule)
- CHD8 (chromodomain helicase DNA binding protein 8)
- CLDN15 (claudin 15)
- CLDN7 (claudin 7)
- CNOT3 (CCR4-NOT transcription complex subunit 3)
- CNOT8 (CCR4-NOT transcription complex subunit 8)
- COCH (cochlin)
- CYP51A1 (cytochrome P450 family 51 subfamily A member 1)
- DKFZP434A062 (uncharacterized LOC26102)
- DMWD (DM1 locus, WD repeat containing)
- DNMT3A (DNA methyltransferase 3 alpha)
- EI24 (EI24 autophagy associated transmembrane protein)
- ELOVL6 (ELOVL fatty acid elongase 6)
- EPOR (erythropoietin receptor)
- ERG (ETS transcription factor ERG)
- ERG28 (ergosterol biosynthesis 28 homolog)
- FYN (FYN proto-oncogene, Src family tyrosine kinase)
- GULP1 (GULP PTB domain containing engulfment adaptor 1)
- HSD17B11 (hydroxysteroid 17-beta dehydrogenase 11)
- HTR5A (5-hydroxytryptamine receptor 5A)
- IER3IP1 (immediate early response 3 interacting protein 1)
- IFI44L (interferon induced protein 44 like)
- IL22RA1 (interleukin 22 receptor subunit alpha 1)
- IL6ST (interleukin 6 cytokine family signal transducer)
- INF2 (inverted formin 2)
- ITGA8 (integrin subunit alpha 8)
- KCNQ1 (potassium voltage-gated channel subfamily Q member 1)
- KCNQ2 (potassium voltage-gated channel subfamily Q member 2)
- KCTD14 (potassium channel tetramerization domain containing 14)
- LAMC3 (laminin subunit gamma 3)
- LRPAP1 (LDL receptor related protein associated protein 1)
- MNAT1 (MNAT1 component of CDK activating kinase)
- NFIB (nuclear factor I B)
- NOLC1 (nucleolar and coiled-body phosphoprotein 1)
- NOTCH1 (notch receptor 1)
- NOX1 (NADPH oxidase 1)
- NPHP4 (nephrocystin 4)
- NR4A3 (nuclear receptor subfamily 4 group A member 3)
- NRP1 (neuropilin 1)
- NUP85 (nucleoporin 85)
- ODR4 (odr-4 GPCR localization factor homolog)
- PAX8 (paired box 8)
- PDE6G (phosphodiesterase 6G)
- PHKB (phosphorylase kinase regulatory subunit beta)
- PIN1P1 (peptidylprolyl cis/trans isomerase, NIMA-interacting 1 pseudogene 1)
- PLP1 (proteolipid protein 1)
- PLS3 (plastin 3)
- PLSCR2 (phospholipid scramblase 2)
- PODXL (podocalyxin like)
- POP5 (POP5 ribonuclease P/MRP subunit)
- PPFIBP2 (PPFIB scaffold protein 2)
- PRX (periaxin)
- PTPN21 (protein tyrosine phosphatase non-receptor type 21)
- REEP4 (receptor accessory protein 4)
- RFPL2 (ret finger protein like 2)
- RFX1 (regulatory factor X1)
- RIMS2 (regulating synaptic membrane exocytosis 2)
- RNASEH2A (ribonuclease H2 subunit A)
- SCYL3 (SCY1 like pseudokinase 3)
- SERPINB13 (serpin family B member 13)
- SLC14A2 (solute carrier family 14 member 2)
- SLC25A4 (solute carrier family 25 member 4)
- SLC27A3 (solute carrier family 27 member 3)
- SLC29A1 (solute carrier family 29 member 1 (Augustine blood group))
- SLC30A10 (solute carrier family 30 member 10)
- SLC38A6 (solute carrier family 38 member 6)
- SLC38A7 (solute carrier family 38 member 7)
- SLC5A6 (solute carrier family 5 member 6)
- SNAPC3 (small nuclear RNA activating complex polypeptide 3)
- SOX11 (SRY-box transcription factor 11)
- SPPL2B (signal peptide peptidase like 2B)
- SQLE (squalene epoxidase)
- SRC (SRC proto-oncogene, non-receptor tyrosine kinase)
- SRCAP (Snf2 related CREBBP activator protein)
- TALDO1 (transaldolase 1)
- TANC2 (tetratricopeptide repeat, ankyrin repeat and coiled-coil containing 2)
- TBC1D1 (TBC1 domain family member 1)
- TCP10L (t-complex 10 like)
- TES (testin LIM domain protein)
- TRIM13 (tripartite motif containing 13)
- VEGFA (vascular endothelial growth factor A)
- ZNF33B (zinc finger protein 33B)
- ZWILCH (zwilch kinetochore protein)

Down-regulated or lower (37):
- STAT3 (signal transducer and activator of transcription 3)
- NRF1 (nuclear respiratory factor 1)
- POLD4 (DNA polymerase delta 4, accessory subunit)
- CACNA1I (calcium voltage-gated channel subunit alpha1 I)
- CALU (calumenin)
- ATF7IP (activating transcription factor 7 interacting protein)
- ATXN7L1 (ataxin 7 like 1)
- EED (embryonic ectoderm development)
- FRS2 (fibroblast growth factor receptor substrate 2)
- BTD (biotinidase)
- CADM4 (cell adhesion molecule 4)
- ABHD2 (abhydrolase domain containing 2, acylglycerol lipase)
- CD320 (CD320 molecule)
- EIF5A (eukaryotic translation initiation factor 5A)
- GTF2E2 (general transcription factor IIE subunit 2)
- FOXO4 (forkhead box O4)
- CAPN1 (calpain 1)
- PRKAR1B (protein kinase cAMP-dependent type I regulatory subunit beta)
- QTGAL (queuosine-tRNA galactosyltransferase)
- CNNM3 (cyclin and CBS domain divalent metal cation transport mediator 3)
- LYRM1 (LYR motif containing 1)
- PHGDH (phosphoglycerate dehydrogenase)
- NRG1 (neuregulin 1)
- CLEC7A (C-type lectin domain containing 7A)
- OXCT1 (3-oxoacid CoA-transferase 1)
- AJAP1 (adherens junctions associated protein 1)
- CDC42BPA (CDC42 binding protein kinase alpha)
- BRD3OS (BRD3 opposite strand)
- MACF1 (microtubule actin crosslinking factor 1)
- ANXA11 (annexin A11)
- DHRS7 (dehydrogenase/reductase 7)
- SESN1 (sestrin 1)
- CCND3 (cyclin D3)
- ELAC2 (elaC ribonuclease Z 2)
- DCAF8 (DDB1 and CUL4 associated factor 8)
- ATP8B2 (ATPase phospholipid transporting 8B2)
- BMP3 (bone morphogenetic protein 3)
